# CXCR7 knockdown 96h A549

Organism: Homo sapiens
Source: Enrichr library L1000 Kinase and GPCR Perturbations
Set type: genes differentially expressed after knockdown, knockout, mutation or overexpression of the named gene
Resource: https://clue.io/

Up-regulated or higher (300):
DPF3, BTG4, RHBG, KRT33A, DDX6, NYX, SLC22A11, EVI5, TRMU, RAD50, KIF17, NCR2, PITPNM3, MRPS27, CYTH4, MCAT, CCNP, RNF19B, SLC25A14, CEBPG, MRPL58, C3orf36, MRPL17, DSTYK, R3HDM1,
STRN3, ZNF154, TAOK1, FADS2, CDK12, FAM86C1P, CDC7, SMYD5, PSMB2, REM1, ABCC5, OR2S2, KLHL29, FAM204A, ETV2, TRIM23, EGF, PPDPF, GPATCH4, DCAF15, TTC4, PDE7B, IGLV3-19, ATF7IP, TTLL5,
ADO, MEF2C, KANSL1L, CRHR2, MED31, SIKE1, QTGAL, MX2, YIF1B, TKFC, IL12RB1, REEP1, TEX13B, FAM106A, PKNOX1, ALX4, LINC01963, METTL5, GH2, ZC3H7B, MTIF2, MAPK4, MAGI1, ABRAXAS2, VPS13A,
DIAPH3, H3C6, BCAT2, LPAR2, RALGAPA1, CEP295, PPIEL, DIP2A, EIF3G, H6PD, LY96, LDAH, SUZ12P1, ARR3, SPRYD7, TMEM204, BUB1, MAPKAPK5-AS1, ZNF675, NOLC1, TEP1, PCDHGA8, LARP7, CIITA, KRT84,
CLC, ZNF35, NCOA2, CASP10, CYRIB, RPL35A, NDOR1, APOL3, DIRAS2, NAT8B, PCDH9, GRM4, PLD2, LFNG, ATP2C2, UBXN2B, BTBD8, PIN1P1, WIZ, TIAM2, KCNJ14, RARB, MAPRE2, ZNF224, ZCCHC4,
ZSCAN12, RACK1, TRPC2, FLJ42627, CCIN, TNNI3, OVOL1, ZBTB7B, PWP2, ERBIN, PTPRN2, CDH4, HHIPL2, GABRQ, DCAF1, CDC40, HSPE1, ZFC3H1, VDAC2, ZIC4, ZNF549, AKAP11, GRIK1, AHDC1, TFAM,
ELL, POU2F1, HJURP, CDC27, PCSK6, SLC39A9, DCHS2, LMF2, LOC441204, SELPLG, CSHL1, FPR3, ZKSCAN8, TAAR2, VPS54, VENTXP1, FNDC11, AURKC, DPH5, SUPT3H, ZFHX2, FASLG, EPB41L5, PRICKLE3, TAS2R10,
IFNAR2, GK2, DPY19L2P2, LOC157562, TAS2R13, PRM2, ZNF329, DPY19L1P1, KAT6B, HAPLN2, EPB41L4A, ALDH3B2, TSPAN32, ARID3A, XPNPEP3, PSMB5, H4C7, CNOT6, MC5R, ENOSF1, FSTL4, RMDN1, CD7, KIF1A, AHCYL2,
FLAD1, GUCY1B2, KIF25-AS1, PMS2P2, PTTG3P, ZNF701, NFYC, CCDC25, SPIN2A, HS3ST1, SOX11, ATPAF2, LRRC37A3, RAD51D, DENR, APC, PRIM1, ART4, USP34, AKAP5, SLC12A6, CELF1, KRTAP2-4, NHLH2, TNFRSF4,
PCDHGA3, HILPDA, UBQLN4, RUNX2, IL12RB2, TP53I11, DSCR4, GATA3, CPB1, PRB3, NCALD, KLHL12, SLC28A2, NR2C1, PRX, MAPK13, CASP4, UBA5, ZNF480, ZNF586, PLEKHO2, CEP68, REN, MSL2, RAB40C,
LATS1, TECTA, PRKAB2, E2F2, ETV6, ST18, GSDMD, KIAA0408, ALMS1, TUB, ACKR2, CA10, CST8, IGLV6-57, ARMC8, SLC11A1, RUNX1, TAPT1, TRABD, NAGA, ELP6, GNL3L, AIM2, SCAMP1, GAST,
RXFP3, CCZ1, IL15RA, INPP5B, CST7, ALPK1, DCAF4, RSL24D1, PPP1R17, ST8SIA5, CROCCP3, UMPS, CTLA4, U2AF2, MACF1, SIRT3, C8orf44, NENF, ART1, GH1, MGC2752, YWHAE, PDE12, CXCR3, GRID2

Down-regulated or lower (300):
TAOK3, HOXB13, TRMO, POLDIP3, RSRC2, PPIB, GPR25, TLX1, EMID1, XRCC1, OSBPL3, MEN1, NEK4, CCDC9, RBM5, PDX1, UBE2E3, CYTH3, TDRD12, RBM22, TRIM17, PASK, CCRL2, POFUT2, MBOAT7,
GGA1, CDK2AP1, PAGR1, METAP1, DCAF17, BTC, EXOC6B, TRIM32, STAT2, TMEM238L, IL4, MED12, MEF2D, MLEC, EPCIP, ANKHD1, KISS1, ITSN2, BRMS1, TBC1D4, TESPA1, MBIP, FAU, ITGB5, TMEM231,
DECR1, ERGIC3, IDH3G, KITLG, ZNF639, DDX47, DXO, PRP4K, POLR2L, LSAMP, ADAM3A, P2RX3, PLAAT2, COPA, RPS10, KCNF1, STRAP, CYLC2, LINC00115, ZNF324B, ZNF556, MAP1LC3C, NFRKB, B9D1, HDHD5,
GRTP1, UROD, VPS39, KAT5, EIF4G2, GNA14, WDR37, ZDHHC7, CELSR3, VAMP7, H2AC15, CTNNA2, DMP1, OAS1, FLT3LG, HTATSF1, CLP1, DOHH, RASSF8, HOXD12, EPHA5, MAFF, GTF3C3, FNDC8, UCP2,
CDC25A, CSNK1G2, FN1, LAMP1, GTF3C2, PPP4R3B, PROSER1, OTUD7B, PRC1, PLXNB2, MAP4K2, PCDHGA11, CELA2A, TRAF6, KLHL20, ABHD3, LDB1, PHKG1, PPME1, RPL30, FAM3A, MRTFA, TEX15, RARA, NPAS1,
TMX4, GNAS, EIF5A2, PDE11A, CHUK, MTMR8, CYP7B1, RPS2, GCDH, DLL3, SLC25A32, LAIR2, MTNR1A, RPS6KC1, MOS, KRT36, OGFOD2, TMC7, ADAM2, KCNJ6, ATP6V0C, SSTR5, LINS1, NPTXR, ANKRD53,
DHRS12, RBM34, BRD1, EEF1G, MAP2K1, COPS8, CD44, XCR1, SLC38A2, ZNF395, NCAPD3, CCND1, NCAPH, OR7E19P, TUBB1, GNAT3, KCNQ1, WDR83OS, KCNJ1, HTR7, PEX16, ATXN7L1, INVS, HS3ST3B1, PTTG1,
DNASE2B, HMGXB3, SPTLC1, KRT24, LGR5, RNASEH1, OTOF, PKD2L2, TULP1, ARSB, GSG1, BMP7, SIX5, ARMH3, POU3F4, CAPN11, PCYT1B, SLC6A4, RPLP1, DDX19A, SRBD1, HCG4B, TBC1D22B, SUV39H2, SCN2B,
FOXJ2, HCN2, TCP10L3, SLC18A1, SLC6A16, MYCBP2, PARP6, CDH20, TAF11, ARID4B, TUBB4B, ENAH, ABITRAM, IL21R, SPTA1, PHKA1, MAPK8IP1, CUL2, THAP10, XYLB, MELTF, CHPF, NEDD9, C1orf216, AGTR2,
ADAM8, AMIGO2, MIR622, SOCS1, DAZAP1, RS1, MCOLN3, NOL6, AMDHD2, RIPPLY3, CYP4A22, PHF2, TNFSF13, BTF3P11, NAA60, RBL1, UBXN6, KCNQ4, IFIH1, C1orf159, RNF8, SPATA1, FBXL8, LIFR, TOM1,
CHD4, TRMT1, MBD2, CELA2B, LRRC8E, MTDH, APTX, FAM89B, DPP3, SETD2, ANAPC15, CREM, RPN1, ZNF749, VAPB, H2AC6, ATP8A2, BANP, ZNRD2, TIAL1, PPP2R2D, ZSCAN2, ATG4B, SORT1, ZMYM5,
KIF1C, DHX34, INKA2, SNHG14, GRK6, CBLB, MRPL49, SOD3, MRPS14, CCT8L2, MTNAP1, ARHGEF17, EDC4, RFX7, BSN, KHDRBS1, SBF1, SULT1E1, GNGT1, PSEN2, NCLN, MTUS2, LIM2, DNALI1, GDF15
